CRCGN013_HEPG2_24H:I21
Homo sapiens, Harmonizome dataset Carcinogenome Chemical Perturbation Carcinogenicity Signatures

1h-1,2,3-benzotriazole 5.25 um perturbation at 24 h in HEPG2 (Carcinogenome)

Set type: small molecule perturbation
Association: gene-small molecule perturbation associations by differential expression of gene following small molecule perturbation
Measurement: gene expression by L1000 assay

Increased expression (30):
NUDT9, ABCC5, MCOLN1, C2CD2, UBQLN2, CBR3, CARMIL1, SNAP25, BAX, CGRRF1, TIAM1, CLPX, DCUN1D4, ATP11B, PLSCR3, JADE2, CRTAP, CCNF, CCDC85B, NPM3, RFNG, H2BC12, CDC45, SLC39A1, MAST2,
SIRT3, SKIC8, ARPC3, ZNF428, STK16

Decreased expression (16):
- CNDP2 (carnosine dipeptidase 2)
- CDKN1B (cyclin dependent kinase inhibitor 1B)
- EGF (epidermal growth factor)
- OXA1L (OXA1L mitochondrial inner membrane insertase)
- BLCAP (BLCAP apoptosis inducing factor)
- ST6GALNAC2 (ST6 N-acetylgalactosaminide alpha-2,6-sialyltransferase 2)
- TRAP1 (TNF receptor associated protein 1)
- ABCF1 (ATP binding cassette subfamily F member 1)
- ZNF586 (zinc finger protein 586)
- TLCD3A (TLC domain containing 3A)
- ANKRD10 (ankyrin repeat domain 10)
- HLA-DMA (major histocompatibility complex, class II, DM alpha)
- ZMIZ1 (zinc finger MIZ-type containing 1)
- ILK (integrin linked kinase)
- PDLIM1 (PDZ and LIM domain 1)
- GRB2 (growth factor receptor bound protein 2)
